Organism: Homo sapiens
Source: CM4AI KOLF21J CRISPRi Gene Perturbation Atlas, Harmonizome

Up-regulated genes (278):
NAB2, TESK2, UBXN4, CD5, MRNIP, MTNR1B, VAV1, PKD2L1, PHOX2A, TMEM238L, XPNPEP2, APOL1, FGF10, PIGZ, C1orf141, CCL25, GLRA3, SERPINA10, NLRP6, CLDN34, TLDC2, CILP, VMO1, PLCD4, H2AC7,
NHLRC1, TFEC, KAZALD1, CD69, COL8A1, ZAR1, SDR16C5, LILRB5, GMNC, CRK, ATP5F1A, USP26, OR8A1, ENTPD8, PCDH8, TBX20, CSRNP2, SEL1L2, CXCL6, MCM2, TMEM217, SOCS5, ASB12, SPHK1, ATP6V1G3,
GARIN1A, SLC46A2, RHCG, GOLGA8R, RGPD3, GCSAML, APOD, CABP4, MKRN3, RP1, TAS2R13, UBE2U, ELOC, KCNH8, ARHGAP36, LRRC25, IRX5, TEX13C, MYMK, GRXCR2, EBLN1, SLC35B4, LIPJ, SH2D6, CD34,
CCDC38, CATSPERZ, SLC22A6, EAF1, TNR, CTAGE4, GIT1, HIGD1B, SLFN14, SLC30A2, HMX1, SMR3B, BCL10, GDF9, P2RX3, VPS28, SPATA46, TPH1, CALR3, KCNT1, AK5, PAGE4, DES, ST3GAL3, VCX3A,
ZNF280A, CLEC9A, SELP, KIF4B, AMPD1, PRSS33, NPSR1, ZNF48, MYL6, STOML1, SLC38A5, SERPIND1, CDH17, TRMT61A, MUSTN1, H3-7, KLRF2, TMEM167A, RFPL3, TSPAN8, C22orf42, ANGPTL3, CYP3A5, PCDHB10, APH1B,
ZBTB42, GBP2, TBX15, GSPT1, ZFP92, ENTREP2, LVRN, FSHR, VPS33A, ZBTB44, ASCL2, CD8A, VHLL, PRND, ABCA9, LYZL1, AKR1C2, SLC6A18, PDCD7, FKBP8, GPR55, BARX2, CLRN2, CPLX4, MYOM3,
EVPLL, GALP, SP9, PTPN3, RASSF2, DCAF12L2, RPS18, ATP13A5, EMD, NUTM2F, HAAO, OLAH, ARSA, GPER1, NPPA, CNTN6, LCN15, LRRC52, NDUFS5, RNF113B, PHF24, RSAD2, PCDHGB1, C3orf80, EMILIN1,
FGF21, KCNRG, CCDC110, TRPM8, ARHGEF2, TEX12, ZNF772, CKM, TIMD4, AS3MT, GABRR1, PAGE2B, PNMA8B, MMEL1, CMTM2, GLIPR1L2, CLEC2A, SPATA31E1, OR52H1, OR1L6, NTNG2, NCOA6, MRLN, WDFY4, CIRSR,
OAS2, TSPYL2, ISL1, POU2AF1, ROCK1, OCM2, AMIGO1, PDCD1, POU5F1, BOD1, SAG, C1orf87, VWC2L, GLYATL2, DOK2, FAM151A, GLOD5, ACTR3C, CPA5, RRAD, CALCA, CDKN2A, TUBG1, NTRK1, NRROS,
LY6G5C, UTS2, SPACA3, DOLK, GBX2, PRSS37, TTC38, RAET1G, MAGEB17, PLA2G4E, C12orf42, SUV39H2, MYO1G, ATP5MK, NFRKB, ARHGAP11A, MGAT4D, TMED5, IGFBP3, RAB44, GPD1, RNF130, CST1, SPATA31H1, CASP5,
SLX1A, CIMAP1D, ZFP14, MEP1B, PDIA2, IL1R1, CTXND2, VSX2, OIT3, CAMK2A, NANOS2, LOC124903233, QPCTL, CFI, ZNF705B, CFAP97D1, CELF3, WNT3A, HHIPL2, KLRK1, KCNA5, PTGER2, EFCC1, CIMAP1B, VSTM2L,
C6orf58, IP6K3, ETFDH

Silenced gene: SOHLH1
